# cycloserine

Organism: Homo sapiens
Source: DSigDB
Evidence: expression signature from Connectivity Map microarrays

Down in MCF7 cells (3):
LINC00273, TRMT2B, EIF2S3

Up in MCF7 cells (2):
- AP1S1 (adaptor related protein complex 1 subunit sigma 1)
- RCC1 (regulator of chromosome condensation 1)
